Organism: Homo sapiens
Source: Enrichr library LINCS L1000 Chem Pert
Set type: genes differentially expressed after treatment with a drug or compound
Resource: https://clue.io/

Up-regulated or higher (47):
ABAT, ADD3, AKR1A1, AKR1C3, ALDH2, ASMTL, ATF3, ATP6V0E1, BNIP3L, CACNA2D2, CIRBP, CLGN, COL2A1, CPNE3, CREG1, CYFIP2, DUSP10, GLS, GPX1, H1-2, H2AC6, H2BC12, H2BC12L, H2BC21, H2BC5,
H4C8, HSD17B4, LAPTM4A, MEF2C, MYCBP2, PRAF2, SAT1, SCG5, SGCB, SOX4, SPON2, SQSTM1, ST13, STUB1, SULT1C2, TPP1, TTC3, TXNDC9, TXNIP, TXNRD1, XIST, YPEL5

Down-regulated or lower (85):
- CYBRD1 (cytochrome b reductase 1)
- IGKV1-5 (immunoglobulin kappa variable 1-5)
- DBF4 (DBF4-CDC7 kinase regulatory subunit)
- KRT19 (keratin 19)
- TMPO (thymopoietin)
- PLK1 (polo like kinase 1)
- TRIM14 (tripartite motif containing 14)
- KIT (KIT proto-oncogene, receptor tyrosine kinase)
- FBLN1 (fibulin 1)
- HMGB2 (high mobility group box 2)
- GOLM1 (golgi membrane protein 1)
- SLC5A6 (solute carrier family 5 member 6)
- CLU (clusterin)
- HK2 (hexokinase 2)
- SOX9 (SRY-box transcription factor 9)
- CXCL2 (C-X-C motif chemokine ligand 2)
- PLA2G2A (phospholipase A2 group IIA)
- SPATS2L (spermatogenesis associated serine rich 2 like)
- EFEMP1 (EGF-like fibulin extracellular matrix protein 1)
- RRM2 (ribonucleotide reductase regulatory subunit M2)
- IGF2BP3 (insulin like growth factor 2 mRNA binding protein 3)
- CRYBG1 (crystallin beta-gamma domain containing 1)
- RARRES1 (retinoic acid receptor responder 1)
- SLC16A3 (solute carrier family 16 member 3)
- KRT18 (keratin 18)
- MAL (mal, T cell differentiation protein (MAL blood group))
- ANXA2 (annexin A2)
- SFRP1 (secreted frizzled related protein 1)
- INAVA (innate immunity activator)
- NUSAP1 (nucleolar and spindle associated protein 1)
- TMEM158 (transmembrane protein 158)
- SLC6A14 (solute carrier family 6 member 14)
- PLAC8 (placenta associated 8)
- MUC5B (mucin 5B, oligomeric mucus/gel-forming)
- SFN (stratifin)
- CXCL14 (C-X-C motif chemokine ligand 14)
- AQP3 (aquaporin 3 (Gill blood group))
- MDK (midkine)
- PYCR1 (pyrroline-5-carboxylate reductase 1)
- GLUL (glutamate-ammonia ligase)
- LTF (lactotransferrin)
- XBP1 (X-box binding protein 1)
- RFC2 (replication factor C subunit 2)
- IGHM (immunoglobulin heavy constant mu)
- PTMA (prothymosin alpha)
- FKBP11 (FKBP prolyl isomerase 11)
- CFD (complement factor D)
- NOP56 (NOP56 ribonucleoprotein)
- JCHAIN (joining chain of multimeric IgA and IgM)
- PCLAF (PCNA clamp associated factor)
- PI3 (peptidase inhibitor 3)
- FABP5 (fatty acid binding protein 5)
- CEACAM1 (CEA cell adhesion molecule 1)
- MYBPC1 (myosin binding protein C1)
- KLF4 (KLF transcription factor 4)
- PLAAT4 (phospholipase A and acyltransferase 4)
- BIRC5 (baculoviral IAP repeat containing 5)
- CXCL8 (C-X-C motif chemokine ligand 8)
- ZWINT (ZW10 interacting kinetochore protein)
- HLA-DQB1 (major histocompatibility complex, class II, DQ beta 1)
- ZFP36L2 (ZFP36 like 2 zinc finger CCCH-type)
- CTSG (cathepsin G)
- GRWD1 (glutamate rich WD repeat containing 1)
- S100A2 (S100 calcium binding protein A2)
- CAMK2N1 (calcium/calmodulin dependent protein kinase II inhibitor 1)
- DKK1 (dickkopf Wnt signaling pathway inhibitor 1)
- NIBAN1 (niban apoptosis regulator 1)
- PDE4B (phosphodiesterase 4B)
- RAB25 (RAB25, member RAS oncogene family)
- PSRC1 (proline and serine rich coiled-coil 1)
- TF (transferrin)
- ABCA8 (ATP binding cassette subfamily A member 8)
- TACSTD2 (tumor associated calcium signal transducer 2)
- CYP1B1 (cytochrome P450 family 1 subfamily B member 1)
- FOSL1 (FOS like 1, AP-1 transcription factor subunit)
- POSTN (periostin)
- F3 (coagulation factor III, tissue factor)
- EPCAM (epithelial cell adhesion molecule)
- FBL (fibrillarin rRNA 2'-O-methyltransferase)
- PIP (prolactin induced protein)
- CRIM1 (cysteine rich transmembrane BMP regulator 1)
- SERPINA3 (serpin family A member 3)
- CCNA2 (cyclin A2)
- PTPRC (protein tyrosine phosphatase receptor type C)
- IGKV4-1 (immunoglobulin kappa variable 4-1)

Gene set: LJP008 HCC515 24H-PFI-1-3.33
